# Genes Up-Regulated In Inferior Olive Of 5 Week Old ATXN1[82Q] Vs WT GSE122099

Organism: Homo sapiens
Source: Enrichr library HDSigDB Human 2021
Set type: gene signatures collected for Huntington's disease research
Resource: https://www.hdinhd.org/

Genes (69):
- A2M (alpha-2-macroglobulin)
- AEBP1 (AE binding protein 1)
- ALDH1A2 (aldehyde dehydrogenase 1 family member A2)
- BAIAP2L1 (BAR/IMD domain containing adaptor protein 2 like 1)
- BGN (biglycan)
- BICC1 (BicC family RNA binding protein 1)
- BMP6 (bone morphogenetic protein 6)
- CCN2 (cellular communication network factor 2)
- COL1A2 (collagen type I alpha 2 chain)
- COL3A1 (collagen type III alpha 1 chain)
- COL6A2 (collagen type VI alpha 2 chain)
- CP (ceruloplasmin)
- CTSC (cathepsin C)
- DCN (decorin)
- DSP (desmoplakin)
- DYSF (dysferlin)
- ELN (elastin)
- EZR (ezrin)
- FBLN1 (fibulin 1)
- FBN1 (fibrillin 1)
- FLNC (filamin C)
- FMOD (fibromodulin)
- FXYD1 (FXYD domain containing ion transport regulator 1)
- FZD7 (frizzled class receptor 7)
- GFAP (glial fibrillary acidic protein)
- GJB2 (gap junction protein beta 2)
- HBA1 (hemoglobin subunit alpha 1)
- HBA2 (hemoglobin subunit alpha 2)
- HSPG2 (heparan sulfate proteoglycan 2)
- IFITM1 (interferon induced transmembrane protein 1)
- IFITM2 (interferon induced transmembrane protein 2)
- IFITM3 (interferon induced transmembrane protein 3)
- IGF1 (insulin like growth factor 1)
- ISLR (immunoglobulin superfamily containing leucine rich repeat)
- JUND (JunD proto-oncogene, AP-1 transcription factor subunit)
- KRT18 (keratin 18)
- LAMB1 (laminin subunit beta 1)
- LOX (lysyl oxidase)
- LUM (lumican)
- LYZ (lysozyme)
- MDFIC (MyoD family inhibitor domain containing)
- MFAP4 (microfibril associated protein 4)
- MICOS10-NBL1 (MICOS10-NBL1 readthrough)
- MOXD1 (monooxygenase DBH like 1)
- MRGPRF (MAS related GPR family member F)
- MYO7A (myosin VIIA)
- MYOF (myoferlin)
- NBL1 (NBL1, DAN family BMP antagonist)
- NID1 (nidogen 1)
- NID2 (nidogen 2)
- PCOLCE (procollagen C-endopeptidase enhancer)
- PERP (p53 apoptosis effector related to PMP22)
- PI16 (peptidase inhibitor 16)
- PLXNB2 (plexin B2)
- PRELP (proline and arginine rich end leucine rich repeat protein)
- PRX (periaxin)
- SEMA3B (semaphorin 3B)
- SERPING1 (serpin family G member 1)
- SGMS2 (sphingomyelin synthase 2)
- SLC16A2 (solute carrier family 16 member 2)
- SLC24A5 (solute carrier family 24 member 5)
- SLC4A10 (solute carrier family 4 member 10)
- STRA6 (signaling receptor and transporter of retinol STRA6)
- SYNE2 (spectrin repeat containing nuclear envelope protein 2)
- TGFB2 (transforming growth factor beta 2)
- TMEM237 (transmembrane protein 237)
- TRPV4 (transient receptor potential cation channel subfamily V member 4)
- VIM (vimentin)
- VWF (von Willebrand factor)

Study: GSE122099
